BRD-K76537832
Homo sapiens, Harmonizome dataset LINCS L1000 CMAP Chemical Perturbation Consensus Signatures

Set type: small molecule perturbation
Association: gene-small molecule associations by differential expression of gene following small molecule perturbation
Measurement: gene expression by L1000 assay

Increased expression (33):
- MCOLN1 (mucolipin TRP cation channel 1)
- ENOSF1 (enolase superfamily member 1)
- NGRN (neugrin, neurite outgrowth associated)
- KCNA2 (potassium voltage-gated channel subfamily A member 2)
- STEEP1 (STING1 ER exit protein 1)
- PCDH11X (protocadherin 11 X-linked)
- DNAI1 (dynein axonemal intermediate chain 1)
- RRH (retinal pigment epithelium-derived rhodopsin homolog)
- NUP62CL (nucleoporin 62 C-terminal like)
- HIGD2A (HIG1 hypoxia inducible domain family member 2A)
- NR2F6 (nuclear receptor subfamily 2 group F member 6)
- STXBP6 (syntaxin binding protein 6)
- PLSCR4 (phospholipid scramblase 4)
- SLC6A20 (solute carrier family 6 member 20)
- CYP1A1 (cytochrome P450 family 1 subfamily A member 1)
- COQ4 (coenzyme Q4)
- TMEM100 (transmembrane protein 100)
- SPINT3 (serine peptidase inhibitor, Kunitz type 3)
- DNAH9 (dynein axonemal heavy chain 9)
- OR1A1 (olfactory receptor family 1 subfamily A member 1)
- GSTA3 (glutathione S-transferase alpha 3)
- AUH (AU RNA binding methylglutaconyl-CoA hydratase)
- CCDC86 (coiled-coil domain containing 86)
- CNDP2 (carnosine dipeptidase 2)
- TIMM9 (translocase of inner mitochondrial membrane 9)
- CLXN (calaxin)
- SMARCC1 (SWI/SNF related BAF chromatin remodeling complex subunit C1)
- CD101 (CD101 molecule)
- CLIC5 (CLIC family member 5)
- RPL32 (ribosomal protein L32)
- CISD1 (CDGSH iron sulfur domain 1)
- MTUS1 (microtubule associated scaffold protein 1)
- COG2 (component of oligomeric golgi complex 2)

Decreased expression (44):
- CRYGC (crystallin gamma C)
- ELOVL6 (ELOVL fatty acid elongase 6)
- GRN (granulin precursor)
- PLBD1 (phospholipase B domain containing 1)
- INSRR (insulin receptor related receptor)
- ALDOA (aldolase, fructose-bisphosphate A)
- SRPK3 (SRSF protein kinase 3)
- IL23A (interleukin 23 subunit alpha)
- SLC1A4 (solute carrier family 1 member 4)
- EPHA3 (EPH receptor A3)
- IL21R (interleukin 21 receptor)
- NCF1C (neutrophil cytosolic factor 1C (pseudogene))
- PFKL (phosphofructokinase, liver type)
- GALNT8 (polypeptide N-acetylgalactosaminyltransferase 8)
- SFI1 (SFI1 centrin binding protein)
- SHOX2 (SHOX homeobox 2)
- SPEG (striated muscle enriched protein kinase)
- LYST (lysosomal trafficking regulator)
- DIPK1A (divergent protein kinase domain 1A)
- ADRA1D (adrenoceptor alpha 1D)
- VDAC1 (voltage dependent anion channel 1)
- RASSF2 (Ras association domain family member 2)
- CLEC11A (C-type lectin domain containing 11A)
- FAM90A1 (family with sequence similarity 90 member A1)
- WRAP73 (WD repeat containing, antisense to TP73)
- BDNF (brain derived neurotrophic factor)
- BCAS4 (breast carcinoma amplified sequence 4)
- ALX3 (ALX homeobox 3)
- EHD3 (EH domain containing 3)
- CHRNG (cholinergic receptor nicotinic gamma subunit)
- WNT2B (Wnt family member 2B)
- ITGA2 (integrin subunit alpha 2)
- PSCA (prostate stem cell antigen)
- CCT2 (chaperonin containing TCP1 subunit 2)
- SCPEP1 (serine carboxypeptidase 1)
- MTERF3 (mitochondrial transcription termination factor 3)
- GFOD2 (Gfo/Idh/MocA-like oxidoreductase domain containing 2)
- PRPSAP1 (phosphoribosyl pyrophosphate synthetase associated protein 1)
- CLCA2 (chloride channel accessory 2)
- KHSRP (KH-type splicing regulatory protein)
- GPR183 (G protein-coupled receptor 183)
- AVPR1B (arginine vasopressin receptor 1B)
- STAT5B (signal transducer and activator of transcription 5B)
- NEU2 (neuraminidase 2)
